# BRD-K72335238

Organism: Homo sapiens
Source: Harmonizome dataset LINCS L1000 CMAP Chemical Perturbation Consensus Signatures
Set type: small molecule perturbation
Association: gene-small molecule associations by differential expression of gene following small molecule perturbation
Measurement: gene expression by L1000 assay

Increased expression (315):
TPM1, NUP88, MRAP, PLCB4, GNAT2, RUVBL1, PIP, UXT, ARHGAP24, RPS29, CSN2, MSH6, GPR75, TASL, FBXW10B, HTATSF1, RPL37, SH3TC2, PTGER4, TOMM34, KLHL29, FRMD4B, ACSL5, KCNH6, CD180,
PAM, PCMT1, PEX7, IL16, CLN8, ABCA11P, HSD17B10, TOX, CH25H, RACK1, ST8SIA3, TNNI3K, HCP5, DCHS2, GP2, ANKS1A, TBCB, SCNN1A, MAN2B2, TEC, FGF20, ITGA9, PRDX4, NABP1, DNAH2,
TOMM20, GAGE1, HLA-DQB2, DLX6, PHB1, HDAC6, RPS14, NUCB2, ADCY3, RNF32, HSP90AB1, UBE2C, DKK2, STX3, HERC3, LY6G6D, RARS2, MFAP4, ITGA4, GRM8, KCNJ9, DRICH1, RNF4, CSE1L, GPR20,
HLA-DOB, FMO2, CXCR4, KIF13B, PLOD3, DAB2, PGRMC1, SEH1L, ACTA2, CMA1, CYSLTR1, GIMAP6, NTF3, DENND2D, FCAR, COL4A3, TTC28, SCN10A, MARCHF1, RPLP0, ME1, TFCP2L1, RPL30, GIMAP4, SH2D3C,
RET, ICAM4, TMEM109, TRO, OR10H3, SCGB1D1, CHRM4, SYT13, DPYSL2, CSN3, CDHR1, CSNK2A2, AGMAT, YWHAB, MAPK13, NOL10, TPK1, OPA1, NFASC, ZNF695, GOT2, SYNE3, PIGK, IFNA6, CYTL1,
NPVF, PARL, OR3A2, TSPYL1, C22orf31, RPL4, DDX52, SMC3, GPR45, FZD1, CCL21, ST6GAL1, TCP10L, YTHDC2, RCAN2, TNR, TENM4, OR2B2, EXO5, SIPA1L1, MECOM, HCG9, PCCA, FN3KRP, RPL23AP32,
SLFN12, MMP27, CLEC3B, SVEP1, PCYOX1, CRYBB3, MGAT5, TSPY1, ITGB7, PSG9, OR1E1, CEP41, WNT2B, RPS15, BTF3, CD19, SLIT2, SLC35B1, WNT11, TRPM2, PPP2R3A, CXCL14, CCND3, IL37, THNSL2,
KCNJ12, F2RL3, IRAG2, SEL1L3, MYL12A, LRPAP1, PIWIL2, FCRL2, SLC4A1AP, ABCA8, CCL19, LALBA, BICC1, KDSR, MBD1, ZNF536, PCBD1, MAP2K6, TMEM212, LGMN, BMI1, SETBP1, KCNC3, TLR2, SCIN,
PDE4C, METTL8, GRIN2A, FAM149A, ELOVL5, ATG10, UCP2, ST18, RPS13, C2orf68, SLC9A7, CNTN2, TBXA2R, NISCH, MAPK9, MUC1, GS1-600G8.3, RBPJL, BANK1, PTPN6, NRXN3, MCCC1, TRPC2, LRRC37A3, CBX1,
C7, NOX1, STON1, SPATA6L, TLR6, FBLN5, DNASE1L1, GUCY1A2, ABCA6, TRAF5, EBF2, GUCY1A1, BABAM2, YEATS2, SEPTIN11, MRPS30, CNTNAP2, AHR, RALGPS2, PTPN2, PTGIS, RPAP3, PIP4K2A, ECPAS, PAAF1,
MAP4K1, BCL2, TIMP3, CA1, PIGT, F8, MTMR2, PRAMEF12, FRYL, CHEK2, HOXA2, PPA1, CX3CR1, SLPI, ADCYAP1R1, TFPI, HTR2C, DDB2, ALG8, RNASET2, AQP6, CHD9, ACSL4, SEM1, F13A1,
GDF10, TAS2R4, MAGED2, VPS13C, KRT38, RALBP1, METTL13, AMOTL2, MMRN2, CHRNB4, SERPINB13, MYH11, ASPA, VPS26A, CLIP1, HAND1, SPTLC3, HOXB2, RGL1, ATP5F1A, KCNS3, FZD10, CCR2, FGF14, DNASE1L3,
IL20RA, ADIRF, NUP43, ZKSCAN8, SZT2, MYCT1, STXBP2, PSMG2, SLC16A5, PDIA6, MRPL3, CD22, WDR77, ACSM1, ARTN

Decreased expression (278):
ZFYVE9, PLEKHM2, PIP5K1A, CAMK2N1, HIRA, RXRA, TRIM17, PPCDC, ZBTB48, ADAMTS13, SBF1, LGALS8, APBB3, DPF1, AKAP13, RNF123, SERF2, ZNF331, ATG2A, EVL, SPHK1, FAM53B, ZNF444, PILRA, PDE8B,
ASGR1, ATP5F1D, FURIN, NADK, C5AR1, ARRB2, KPTN, EPHB4, RIBC2, MNX1, ITPKA, GNA12, H1-3, CHMP4A, CREM, C2orf72, DGAT1, GPR137, CAMK4, MUC3A, AGRN, SYCP2, KDM4B, MLF2, ERF,
REEP2, DIO2, PIEZO1, NLGN3, MST1, EEF1A1, CGGBP1, RABL6, ASB7, AGPAT3, HEXA, SNRPF, MBOAT7, FBRS, DTX3, ARIH1, HMGXB3, PLA2G7, RNF115, HGD, MAZ, REG1A, CDC34, BMAL1, BMP1,
MEX3D, OGFR, CD3E, PLPPR2, ZCCHC2, NSUN3, TMEM158, A1CF, YJU2B, P2RX2, IKBKG, DUSP8, SCAPER, OGFOD2, CTDSP2, PCBP3, DMTN, ATP5F1E, RNF19A, NAB2, FOXN1, ZBTB25, DOLPP1, MEPE, APOC2,
SLC30A3, MYL1, SGTA, LOXL3, MED9, EPS15L1, R3HDM4, OAT, OAZ2, NINJ1, BMP8A, RPGR, TREM1, ING2, SLC26A10P, SLC11A1, SNAPC2, CAPN10, INTS11, CD44, TM4SF4, CWH43, ARL4A, CACNG1, THOP1,
PARP16, IFFO1, INHA, NXPH4, TESC, GGA1, SEMA6C, BCL2A1, SH2D1A, RASGRP2, ZMIZ2, CRTC1, ABCA7, RHOF, MYD88, KDM5C, LINC01260, FPR2, ADGRG3, SLC11A2, NMB, CD3G, SEC61G, NRSN2, SV2A,
DMXL2, VEGFB, AQP9, ZNF134, VNN2, TSHR, ZC3H3, USP3, POR, MRPL46, KCNN2, ELK1, RIGI, WDR73, BASP1, CNTN1, SCO2, HIP1R, MISP, TTLL3, NSMF, FCER1G, CYP27B1, NBPF10, GPR162,
KIF5C, RND1, LMBR1L, PHEX, NCAPH2, RALA, GLUL, IGSF1, TM4SF20, VRK3, POP7, OPLAH, APOC1, H1-0, STOML1, NAPA, SFMBT1, PTCRA, GID8, PKIG, CDH10, BRWD1, PRKAR2A, C1orf159, DPP6,
EXOSC4, ADAM22, NEDD8, POLR2E, TAB1, CHKA, FBXL18, SNPH, ARHGAP33, GRINA, NELL2, PDIA3, SYNGR3, RGS2, CAPZB, NUP58, PRR14, ZNF692, PIK3R1, SETD1A, CPSF1, CELSR3, TIMM22, MZT2A, AP5Z1,
AFP, USP18, HNF1A, PCSK1N, PSD, MAN2B1, AJAP1, MTHFS, SETMAR, LLGL2, PEX26, TCIRG1, PCDH9, ADAP1, PDXK, AHSP, ARFRP1, GFOD3P, PRKCA, MT1G, DNAJC22, LZTR1, GPX4, MARCKSL1, PCDHGB5,
CLCN7, ALKBH4, CEP63, AURKAIP1, MYO5A, ATP6V1F, TRAPPC14, PITX3, SLC24A3, TANK, RAB23, SMOX, MAP3K10, ETS1, BTBD2, LSS, RDH5, SCN2A, AAGAB, ABHD17A, CBX4, SLC25A1, MCOLN1, CENPBD2P, ZNF668,
IL1RN, COL4A5, FAM110D
